Pioglitazone-1500 mg/kg in Corn Oil-Rat-Liver-1d
Rattus norvegicus, Enrichr library DrugMatrix

Set type: genes differentially expressed in rat or human cells and tissues after a compound
Resource: https://ntp.niehs.nih.gov/drugmatrix/

Up-regulated or higher (317):
Adh1c, Acadl, Wbp1l, Cmbl, Rpl29, Reep6, Gadd45gip1, Pls3, Mgst1, Rpl32, Cib2, Ndufb10, Insig2, Ilk, Ndufs7, Fbp1, Bsg, Mrpl27, Dnpep, Otc, Dnase1l3, Taldo1, Wdr18, Nme2, Psma4,
Pxmp2, Ldha, LOC685548, Oser1, Prodh2, Acox1, Smpdl3a, Ubl4a, Cisd3, Fabp7, Son, Yipf1, Gnmt, Rtl8a, Ivd, Cyp2e1, Trap1, Serpina3m, Wbp2, Mrps23, Tm9sf2, Mif, Apoe, Msrb1, Echdc2,
Rab17, Napa, C5l1, Rps15, Psma6, Tars1, Mrpl16, Ndufv2, Swi5, Fkbp11, Cd74, Sumo3, Gclc, As3mt, Rack1, Stmn1, Akr1a1, Cela1, Lmbrd1, Atp5po, Pnp, Pmpca, Rarres2, Adi1, Acadm,
Sert1, Lrpap1, Osgin1, Ldhd, Rnaset2, Cxxc5, Fahd1, LOC100910973, Psme4, Anapc11, Eef1g, Pccb, Cyp3a18, Ndufs2, Plk2, Azgp1, SULT1C1, Alas2, Bkgd, Cpb2, Rps6, Gc, Guk1, Cpne3, Psmb3,
Samm50, Adh4, Tubb4b, Selenoh, Hdac1, Apoa2, Eif4g2, Stmp1, Inmt, Ankrd13c, Apoa1, Cdca8, Pgls, Cdo1, Dhrs1, Crat, Tmem176a, Prkd3, Rps19, C3, Hsd17b10, Cox5a, Bckdhb, Rrm1, Nit1,
Babam2, Mrpl30, Rpl10a, Sod1, Ang, Tnfrsf9, H2az2, Psmc1, Nubp1, Nnt, Dexi, Hspe1, Nr0b2, Rida, Spc24, Sdhb, Txndc15, Emc6, Acat1, Rpl12, C1qa, Sult1e1, Peli1, Ccl6, Creg1,
Pbld1, Nsmaf, Mrpl28, Uqcc2, Rps10, Mrpl11, Mrps7, Mpp1, Decr1, Dars1, Rpl6, Cyp2a2, Cd14, Sccpdh, Tacr1, Lrp1, Cox7b, C1qc, Cyp3a23-3a1, Rpl23, Eef1b2, Rpl21, Tmem134, Baat, Cideb,
Fetub, Xpo7, Psmb9, Slc19a2, Serpina3c, Ndufaf8, Ibsp, Clpx, Kdelr1, Ctsh, Phpt1, Aldh6a1, Cycs, Gstm1, Gsta3, Mrpl15, Ly86, Macrod1, Dus1l, Tmed7, Cdkn3, Fabp1, Tprg1l, Hnrnpk, Aldh3a2, Btf3,
Rpl39, Ctdsp1, Mrps14, Acadvl, Grhpr, Cox7a2l, Mrfap1, Cbs, Rab11a, Scp2, Ndufb7, Ndufa5, Adhfe1, Sparc, Osbpl9, Ethe1, Hspb3, Ran, Fmo1, Fam120a, Arpin, Cops4, Nop10, Ppdpf, Urod,
Rps20, Fgb, Cstb, Selenbp1, Galnt11, Txndc12, Cyp2c11, Abcc6, Ahcy, Syt11, Mrps16, Polr2g, Dhrs3, Atp5f1c, Vnn1, Dctpp1, Tmt1a, RT1-Da, Tnfsf12, Mrpl45, Prelid1, Smpd1, Trir, Rbis, Snw1,
Cpn1, Tsc22d1, Ppcs, Bola1, Mgmt, Rb1, Rnf130, Naxd, Ssna1, Pklr, Amfr, Mfn2, Cdk1, Sdf4, Cdc5l, Pnrc2, Ccz1, Parp16, Ndufb5, Pgrmc1, Mrps9, Cyp4f6, Sdf2l1, Fcgrt, Id3,
Kifc1, Dohh, Acaa1b, Lamtor2, Phb2, Cnpy3, Suclg1, Foxa2, Serping1, Golga7, Ybx1, Echs1, Tmem223, Ndufb11, Oxa1l, Cyp17a1, Mrpl17, Arhgap11a, Ttc13, Net1, Fth1, Nr1h3, Atp5f1d, Tcea3, Acaa2,
Slc22a18, Os9, Pnrc1, Etfb, Fads2, Ehhadh, Rnls, Copz1, Psmb4, Nit2, Fahd2a, Pck1, Rpl10, Tmed10, Rps11, Prdx4

Down-regulated or lower (283):
Mat1a, Pcyt2, Cd36, Ufsp2, Zfand6, Txnip, Tuba1b, Selenof, Serpina3n, Gdi2, Pon1, Lman1, Tcp1, Rrp7a, Dnajc3, Erlin1, Ccdc47, Rcl1, Kansl1l, Plaat3, Slc38a4, Cavin3, Aox1, Vegfa, Ccl22,
Myh9, Tns1, C4bpa, Depp1, Nlgn2, Secisbp2l, Ssx2ip, Acta2, Stat3, RGD1561181, Dstn, Cdh1, Tm4sf4, Cth, Cfi, Pabir1, Adora3, Map2k5, Ppp1r3c, Spp2, Shmt2, Glyatl2, Nr1i2, Dcxr, Enpp2,
Cyb5a, Pigr, Tmem50a, Stac3, Slc38a3, Txn1, Itih3, Cyp2c22, Clu, Psmd11, Fbxw5, Crem, Mtarc1, Sephs2, Uox, Slc38a2, Atp5mc3, Fmo3, Hsd3b7, Ubl3, Sds, Comt, Sc5d, Mlycd, Hao2,
Gabarap, Slc31a1, Ppp2r1b, Eif4a1, Trappc13, Csad, Dnajb9, Acsl1, Sub1, Nsdhl, Auh, Tnf, Egfr, Timm10, Hmga2, Abhd14b, Dgat2, Nr1h4, P4hb, Icam1, Vps4a, Cyp2f4, Gstt3, Top1, Gadd45a,
Upb1, Arf5, Uso1, Polg2, Tmem205, Adtrp, Cxcl12, Dpyd, Stard7, Vtn, Alb, Cd8b, Arl6ip5, Cd302, Mst1, Banf1, Pecr, C4bpb, Spcs3, Pdia4, Ephx2, Cisd1, Hadh, Cyp1a2, Tmbim6,
Vps51, CES5, Katnbl1, G0s2, Gbe1, Prdx1, Gjb1, Cltc, Rnase4, Nipsnap1, Isca2, Mfsd2a, Alad, Ca3, Fdft1, Ergic1, Slc25a10, Hp, Pemt, Cpt1a, Fmo5, Hmgcr, Pah, RGD1564906, Slc25a25,
Amacr, Slc27a2, Serp1, Cyp2c6, Hrg, Rps8, F5, Srd5a2, Hsd17b6, Popdc2, Clp1, Klkb1, Eif2s1, Hspa8, Rpsa, Selenow, Acsl4, Tmed9, Tat, Tln2, C9, RGD1563521, Rbp1, Smim14, RGD1309362,
Lamp1, Insyn1, Ctsd, Acly, Selenop, Nr2f6, Gsta2, Hoga1, Gnpnat1, Akap4, Ammecr1l, Jade1, Herpud1, LOC120101643, Urah, Xylb, Anp32a, Slc37a4, Marchf6, Inhbe, Nupr1, Agxt2, Zfp36l1, Gk, Psmb7,
Pgap6, Apoc1, Cebpa, Tmem256, LOC302085, Ddx6, Acp2, Tent2, Plg, Pon2, Kansl2, Slc2a2, Chpt1, Apcs, Hsd17b2, HSD3B, Ghdc, Hspa5, Msmo1, Ugdh, Abcc2, Zfp36, Rraga, Foxa3, Sult2a1,
Ftcd, Glod5, Ubqln1, Dpys, Esd, Serpind1, Ndel1, Slc10a1, Nipsnap3a, Uqcrc2, Ugt2b15, Fasn, Tspan12, Enpp1, Akr1c14, Akr1d1, Gck, Itih4, Zfp354a, Serpina10, Chmp5, Cyp51, Slc6a13, Ttn, Klf9,
Retsat, Tsku, Slc25a30, Asic3, Pmm2, Abi1, Slc3a2, Eif2s2, Gys2, Ivns1abp, Mrps5, Tmem14c, Atp5f1a, Mgat3, Aspg, Hnrnpm, Fads1, Asgr1, Cyp7a1, Kcna2, Stbd1, Apoa5, Arf4, Cpeb4, Sult1a1,
Mpc1, Ebp, Nrep, Rbm8a, Khk, RGD1565157, Idi1, Pgam1
